Organism: Homo sapiens
Source: Harmonizome dataset LINCS L1000 CMAP CRISPR Knockout Consensus Signatures
Set type: gene perturbation
Association: gene-gene associations by differential expression of gene A following perturbation of gene B
Measurement: gene expression by L1000 assay

Increased expression (250):
RPS4Y1 EIF1AY TACSTD2 KDM5D SCGB1A1 CRYBG1 LGALS1 SLC39A8 ANO1 DDX3Y ADORA2B GRB7 OXA1L S100A2 FBP1 GABRP ALCAM KIF14 PRSS12 SHCBP1 RGCC CCN2 RRAS2 CRABP2 ENOPH1
ANOS1 SFTPD SFTPB SLC34A2 BPIFA1 CPM SLC6A14 PAPSS1 SERPINB3 MUC4 ENO2 NID1 KRT5 IMPDH2 UPK1B NFATC3 LMO2 SLC15A2 MEF2C PODXL USP9Y SLC47A1 ASCL1 MYBPC1 SFTPC
FAM120A CYP4B1 APLP2 GNAQ SH2B3 NKX2-1 WFDC2 GREB1 MACF1 PTPN13 PPL TIMP1 PALMD TOMM20 WNT5A ARHGDIB LMO3 ACTA2 MSLN SCGB2A1 SERPINB4 TOX3 MUC5B SLC35F2 ITPR1
LSM5 HS3ST1 EMX2 COMT SYT17 TFAP2C TNFSF10 COPS7A IL10RB YBX3 MYH11 FAM3C SEC14L1 LAPTM5 HEATR1 MSMB RAB25 AQP4 CDKN2A AKR7A2 COL3A1 PLCE1 ECPAS NEBL USP22
DCLK1 CAV2 DHTKD1 PRKDC SFTPA2 ORC1 GPRC5A CD14 NTRK2 SCNN1A EEF1D NOTCH3 MPZL2 EPS8 LIMCH1 PUF60 CEP55 FMO3 PTN GRAMD1C COL4A3 STATH NT5E TSPAN12 NIP7
KCNN2 KRT15 E2F8 HNRNPD UFC1 KIF18A AGPAT5 MEIS2 DZIP1 ALDH1A2 CDC42EP3 PACSIN3 RBPJ SPARC EDNRA PGAM1 MMP7 ATP6AP1 FOXM1 BMPR1A DMD LY86 PELI1 SALL1 CX3CR1
BCHE PRR7 CIT TMEM45A KCNN4 CYP2B6 CDS1 IRAK1 COL21A1 PAWR TNS3 LAMA4 FBL PLK4 CNPY3 BGN RFC5 AXL CBX1 NCAPG2 HMGN1 PUM1 HIP1 FBXO5 SRSF4
NR2F1 SUMO3 RADX LAT2 CEP15 CYP39A1 KIF23 ICMT HNRNPH3 ITGB2 ZNF750 PSIP1 DENND3 NCAPD3 TTTY15 EIF2AK2 SLIT1 NPR3 TUBA1A ETS2 BAMBI HDAC1 DIO2 SKA1 SPIN1
KANK2 CDC6 DKK2 CANX SPA17 TAOK3 TJP2 ARHGAP11A YME1L1 PRPF4 RABGAP1 MBOAT7 WDHD1 CCNA2 PTPRZ1 MKI67 C9orf40 LGALS13 FZD6 TMA16 NSD2 SYNE2 PRC1 POPDC3 SLC25A6
ENC1 MECOM LRP4 NFIB CD93 ZNF395 LTA4H HSPA4L ERBB4 KIF20A RRAD HMGB1 RPS9 FCGRT MOXD1 RBMX NXN ZNF551 S100A7 HAUS6 C2CD5 SEC63 KCTD12 ECT2 BAZ1A

Decreased expression (250):
CD36, REG1A, POLR2D, CFB, UGT2B28, TUBB2A, MMD, CRYAB, PCNA, CDC42, ASNS, XIC, PCK1, H2AC6, CRABP1, MGAM, ACAA2, CLC, AZGP1, LXN, AKR1B10, AGT, AKR1C3, CXCL12, TARP,
CEACAM1, PLIN2, GCH1, TCL1A, ADAMTS1, ATF3, MFGE8, VCAM1, REG3A, TXNDC9, NRCAM, PRSS3, IL17RB, CYFIP2, GPC3, MIR22HG, CHAC1, ATG101, H1-2, SUPV3L1, DHRS2, GOLGA8A, NPTX1, ETFA, GZMK,
SKIC8, IL7R, MAF, HSPA1A, RESF1, CLTB, S100P, ATP6V1D, CDH17, H2BC12, STAT1, DHDDS, PDZK1IP1, CIDEC, PLIN1, PEPD, ABCB1, GLS, GLRX, LCN2, CXCL13, CCL20, BEX4, PIM1, GZMA,
GATM, RTN2, PRKAR2B, FYB1, HMOX1, TGFBR2, HSPB7, FADS3, LTF, S100A8, GPX3, TNFRSF25, FABP1, BLVRB, G3BP1, MAP7, TFPI2, IL32, PLA2G2A, TM4SF1, TSPAN13, DCT, MUC2, LYZ, ANGPTL4,
CDC34, AOC1, ANXA13, SORBS1, CAMP, ROBO1, CHST2, DYRK3, CDA, LGALS4, CXCL8, FST, DEFA4, ADM, SST, SELENOP, COG2, PRDX2, TNFAIP3, IGLL1, ADIPOQ, CST3, MRPL46, OLFM4, IFI6,
PHACTR2, NSG1, RHOBTB1, CCNE1, YPEL5, AKAP12, ECHDC2, GSTM3, CD52, SERPINE2, RARRES2, ZNF91, PALM, PHYH, CST7, CXCL9, MEP1A, PI3, WT1, MFAP5, CYTL1, EPB41L3, RASGRP1, TST, H2BC5,
DACT1, PLAAT3, ACKR1, NAB1, NCAM1, HSPA12A, RAB32, MUC13, IL2RG, CXCL10, P4HA2, TFDP2, CHD7, GULP1, MAP4K4, CYP17A1, TFRC, FOSB, TSPO, EPS8L3, CITED2, IL10RA, PMM2, C1QTNF3, MMP8,
CDKN1A, RELB, ITK, SLC19A3, ZC3H12A, VPS16, TRAF5, SMPDL3A, CEBPG, DCK, TUBA4A, UGP2, MYL12B, UPP1, S100B, STMN2, SPINK4, PTP4A1, PDCD6, ACD, MKKS, ADAMDEC1, GPX2, CPA3, OPTN,
STX7, JUNB, PAX6, PTPRCAP, HIGD1A, CASP3, MB, KLF9, NEAT1, ATP6V1E1, TIPARP, ORMDL2, RER1, CEACAM8, PTGER3, SOD2, SLC5A6, PRF1, RPS27L, IFI35, MCOLN1, TRANK1, MOSPD1, NNMT, ACAA1,
FCN1, CHMP4A, COMP, PLBD1, COX5B, CIDEA, APOB, ADRA2A, OSTM1, ECHS1, RTL8C, REG1B, ANK2, GATA6, HSPB8, YIF1A, LUZP1, MAP1LC3B, LACTB2, CTSB, SLC25A13, CRBN, HBD, ZEB2, SOX9

Gene list: SLCO1B3
solute carrier organic anion transporter family, member 1B3. This gene encodes a liver-specific member of the organic anion transporter family. The encoded protein is a transmembrane receptor that mediates the sodium-independent uptake of endogenous and xenobiotic compounds and plays a critical role in bile acid and bilirubin transport. Mutations in this gene are a cause of Rotor type hyperbilirubinemia. [provided by RefSeq, Feb 2012] (NCBI Entrez Gene Database, 28234)
Link: https://ncbi.nlm.nih.gov/gene/28234
